# CPC019 PC3 24H-BRD-K58191509-10.0

Organism: Homo sapiens
Source: Enrichr library LINCS L1000 Chem Pert
Set type: genes differentially expressed after treatment with a drug or compound
Resource: https://clue.io/

Up-regulated or higher (7):
- PSMG1 (proteasome assembly chaperone 1)
- MAB21L1 (mab-21 like 1)
- PRDM16 (PR/SET domain 16)
- CA3 (carbonic anhydrase 3)
- CYP2W1 (cytochrome P450 family 2 subfamily W member 1)
- ALDH3A2 (aldehyde dehydrogenase 3 family member A2)
- SNCA (synuclein alpha)

Down-regulated or lower (37):
ACSL5, ACTB, ANKRD36BP2, APOO, ATF6, ATG4B, ATP6V1D, BAD, BZW1, CACYBP, CALCOCO1, CCL5, CD86, CES3, CNIH1, CNOT3, CNOT4, CNOT8, COL10A1, DAXX, DPP6, EED, ESRRA, FAM13A, GABBR1,
GFI1B, GRN, GTF2A1, H2BC12, IFI44L, NAXD, PSME2, SH3BP5, SLC35F2, TIMM17B, UBE3B, ZNHIT3
